Organism: Homo sapiens
Source: Enrichr library LINCS L1000 Chem Pert
Set type: genes differentially expressed after treatment with a drug or compound
Resource: https://clue.io/

Up-regulated or higher (61):
ENDOU, HLF, TBC1D1, CHPF2, ARIH1, RBCK1, ASB6, KRT5, CHD8, ZNHIT6, DPY19L4, ZNHIT2, HTR1B, ZNF783, MPZL1, LOX, SLC5A6, AP1M2, DKK3, DNAH6, JPT2, SH3BP5, CCL5, BAIAP2, HEMK1,
GAPDH, ERBIN, AP3D1, HSPG2, RENBP, HTR5A, HTT, HRC, NREP, KIF5C, CAPZA2, ARHGEF3, DNAI2, DICER1, ATP11A, SPAG7, ZNF79, GAA, LOXL3, TMEM109, C2, ASB4, FPGS, COPZ2, ZNHIT3,
CAPN10, RB1, ACVR1, LDB3, CAPN9, DPM2, CIB2, ITGA4, CCHCR1, CHMP4A, CAPG

Down-regulated or lower (59):
ABCC6, ABCC8, ABR, ACRV1, AKR1C1, ALDH6A1, ANAPC5, APOA1, ARID1A, ASS1, ATP6V0E1, BAD, BCAT2, BEX4, BIRC3, CACNA1I, CCNB1, CD7, CHL1, DDX47, DUSP1, EDA, EPB41L1, EPS8, FH,
FXR1, GALK2, GPAA1, GRAMD1C, HSPA1A, HTR3A, ICAM3, IGFBP1, IL13RA1, ITGB3, ITGB4, KAT7, KHDRBS3, MAGEB2, MKNK1, NPBWR2, NR2F6, NTRK2, PKIG, PMP22, PMPCA, PNLIPRP2, PODXL, PPIG, PRY,
PTBP2, RAB27A, RARB, SLC38A7, SNAPC3, ST3GAL6, TMEM267, TMEM97, ZNF821

Set: CPC016 HEPG2 6H-vincristine sulfate-10.0
